Organism: Homo sapiens
Source: Harmonizome dataset Carcinogenome Chemical Perturbation Carcinogenicity Signatures
Set type: small molecule perturbation
Association: gene-small molecule perturbation associations by differential expression of gene following small molecule perturbation
Measurement: gene expression by L1000 assay

Increased expression (26):
- CSK (C-terminal Src kinase)
- RPP38 (ribonuclease P/MRP subunit p38)
- P4HTM (prolyl 4-hydroxylase, transmembrane)
- NUDT9 (nudix hydrolase 9)
- CASP2 (caspase 2)
- ATP11B (ATPase phospholipid transporting 11B (putative))
- NR3C1 (nuclear receptor subfamily 3 group C member 1)
- STK10 (serine/threonine kinase 10)
- NFIL3 (nuclear factor, interleukin 3 regulated)
- C2CD2 (C2 calcium dependent domain containing 2)
- PRR15L (proline rich 15 like)
- CYCS (cytochrome c, somatic)
- SCYL3 (SCY1 like pseudokinase 3)
- IDE (insulin degrading enzyme)
- CDPF1 (cysteine rich DPF motif domain containing 1)
- AMDHD2 (amidohydrolase domain containing 2)
- MPC2 (mitochondrial pyruvate carrier 2)
- ALDOC (aldolase, fructose-bisphosphate C)
- CNPY3 (canopy FGF signaling regulator 3)
- FSD1 (fibronectin type III and SPRY domain containing 1)
- SOCS2 (suppressor of cytokine signaling 2)
- DRAP1 (DR1 associated protein 1)
- AHR (aryl hydrocarbon receptor)
- PTEN (phosphatase and tensin homolog)
- TBPL1 (TATA-box binding protein like 1)
- SLC2A6 (solute carrier family 2 member 6)

Decreased expression (24):
- ZDHHC6 (zDHHC palmitoyltransferase 6)
- RPIA (ribose 5-phosphate isomerase A)
- MAPK13 (mitogen-activated protein kinase 13)
- TRIB3 (tribbles pseudokinase 3)
- EGF (epidermal growth factor)
- HSD17B11 (hydroxysteroid 17-beta dehydrogenase 11)
- GNAS (GNAS complex locus)
- GDF15 (growth differentiation factor 15)
- YME1L1 (YME1 like 1 ATPase)
- ZW10 (zw10 kinetochore protein)
- TCERG1 (transcription elongation regulator 1)
- GNA11 (G protein subunit alpha 11)
- ERBB2 (erb-b2 receptor tyrosine kinase 2)
- CLOCK (clock circadian regulator)
- CANT1 (calcium activated nucleotidase 1)
- CADPS2 (calcium dependent secretion activator 2)
- DEFA4 (defensin alpha 4)
- UCMA (upper zone of growth plate and cartilage matrix associated)
- AIFM2 (AIF family member 2, ferroptosis suppressor)
- LOC124907782 (dual specificity protein phosphatase 22)
- APOD (apolipoprotein D)
- CHAMP1 (chromosome alignment maintaining phosphoprotein 1)
- CEACAM8 (CEA cell adhesion molecule 8)
- BPI (bactericidal permeability increasing protein)

Set: CRCGN012_HEPG2_24H:F22
c.i. acid red 114 5.02 um perturbation at 24 h in HEPG2 (Carcinogenome)
